Gene set: Riluzole hydrochloride_NCI-H2122
Species: Homo sapiens
Database: Harmonizome dataset Tahoe Therapeutics Tahoe 100M Perturbation Atlas
Description: Riluzole hydrochloride perturbation in NCI-H2122 cell line (Tahoe Therapeutics)
Set type: drug perturbation
Association: gene-drug perturbation associations by differential expression of gene following drug perturbation
Measurement: gene expression by RNA-seq

Increased expression (100):
- GRB10 (growth factor receptor bound protein 10)
- SAMD4A (sterile alpha motif domain containing 4A)
- MYH9 (myosin heavy chain 9)
- LAMB3 (laminin subunit beta 3)
- MAP4K4 (mitogen-activated protein kinase kinase kinase kinase 4)
- KRT17 (keratin 17)
- BACE2 (beta-secretase 2)
- COL6A3 (collagen type VI alpha 3 chain)
- ATXN1 (ataxin 1)
- SDC4 (syndecan 4)
- PDE4D (phosphodiesterase 4D)
- ERRFI1 (ERBB receptor feedback inhibitor 1)
- ATP2C2 (ATPase secretory pathway Ca2+ transporting 2)
- DOCK5 (dedicator of cytokinesis 5)
- PLEC (plectin)
- CEACAM5 (CEA cell adhesion molecule 5)
- HIVEP2 (HIVEP zinc finger 2)
- MXD1 (MAX dimerization protein 1)
- SEMA4B (semaphorin 4B)
- LIMCH1 (LIM and calponin homology domains 1)
- HLA-A (major histocompatibility complex, class I, A)
- ESYT2 (extended synaptotagmin 2)
- ZSWIM6 (zinc finger SWIM-type containing 6)
- PFKP (phosphofructokinase, platelet)
- MYO5B (myosin VB)
- DDX60 (DExD/H-box helicase 60)
- KRT18 (keratin 18)
- TNIP1 (TNFAIP3 interacting protein 1)
- MUC16 (mucin 16, cell surface associated)
- MACC1 (MET transcriptional regulator MACC1)
- LAMA4 (laminin subunit alpha 4)
- ABL2 (ABL proto-oncogene 2, non-receptor tyrosine kinase)
- KRT7 (keratin 7)
- OGA (O-GlcNAcase)
- BTBD9 (BTB domain containing 9)
- TCF7L2 (transcription factor 7 like 2)
- RND3 (Rho family GTPase 3)
- EZR (ezrin)
- PRDM1 (PR/SET domain 1)
- AKAP13 (A-kinase anchoring protein 13)
- ACTG1 (actin gamma 1)
- NDRG1 (N-myc downstream regulated 1)
- HNRNPH1 (heterogeneous nuclear ribonucleoprotein H1)
- NCOR2 (nuclear receptor corepressor 2)
- VEGFA (vascular endothelial growth factor A)
- HSPA8 (heat shock protein family A (Hsp70) member 8)
- DUSP16 (dual specificity phosphatase 16)
- DUSP5 (dual specificity phosphatase 5)
- KYNU (kynureninase)
- APLP2 (amyloid beta precursor like protein 2)
- ITPRID2 (ITPR interacting domain containing 2)
- ELOF1 (elongation factor 1)
- DSPP (dentin sialophosphoprotein)
- MYO10 (myosin X)
- FGFR2 (fibroblast growth factor receptor 2)
- BHLHE40 (basic helix-loop-helix family member e40)
- SET (SET nuclear proto-oncogene)
- HNRNPA2B1 (heterogeneous nuclear ribonucleoprotein A2/B1)
- UBA1 (ubiquitin like modifier activating enzyme 1)
- QSOX1 (quiescin sulfhydryl oxidase 1)
- CTNNB1 (catenin beta 1)
- IGFBP3 (insulin like growth factor binding protein 3)
- RPS3 (ribosomal protein S3)
- CLTC (clathrin heavy chain)
- PITPNC1 (phosphatidylinositol transfer protein cytoplasmic 1)
- CTNNA1 (catenin alpha 1)
- ARIH1 (ariadne RBR E3 ubiquitin protein ligase 1)
- SRRM2 (serine/arginine repetitive matrix 2)
- TM4SF1 (transmembrane 4 L six family member 1)
- ZHX2 (zinc fingers and homeoboxes 2)
- BNIP3L (BCL2 interacting protein 3 like)
- PPIG (peptidylprolyl isomerase G)
- CYTH1 (cytohesin 1)
- BCL2L1 (BCL2 like 1)
- PHLDB2 (pleckstrin homology like domain family B member 2)
- ACIN1 (apoptotic chromatin condensation inducer 1)
- RPS6KA3 (ribosomal protein S6 kinase A3)
- NPM1 (nucleophosmin 1)
- SRGAP1 (SLIT-ROBO Rho GTPase activating protein 1)
- EEF2 (eukaryotic translation elongation factor 2)
- PMAIP1 (phorbol-12-myristate-13-acetate-induced protein 1)
- MEF2D (myocyte enhancer factor 2D)
- ITGB4 (integrin subunit beta 4)
- TMSB4X (thymosin beta 4 X-linked)
- BCL2L11 (BCL2 like 11)
- DNAJB1 (DnaJ heat shock protein family (Hsp40) member B1)
- BCAR3 (BCAR3 adaptor protein, NSP family member)
- MAFK (MAF bZIP transcription factor K)
- BASP1 (brain abundant membrane attached signal protein 1)
- EIF4H (eukaryotic translation initiation factor 4H)
- RALGPS2 (Ral GEF with PH domain and SH3 binding motif 2)
- H3-3B (H3.3 histone B)
- DSCAM (DS cell adhesion molecule)
- UGCG (UDP-glucose ceramide glucosyltransferase)
- SERINC5 (serine incorporator 5)
- MTUS1 (microtubule associated scaffold protein 1)
- HNRNPM (heterogeneous nuclear ribonucleoprotein M)
- ELL2 (elongation factor for RNA polymerase II 2)
- RPLP1 (ribosomal protein lateral stalk subunit P1)
- CHST15 (carbohydrate sulfotransferase 15)

Decreased expression (100):
GAPDH, HSP90B1, HSP90AA1, VIM, GOLGA4, GPC6, HSPA5, ANXA2, CEMIP, ITGA2, JMJD1C, RAB10, CATSPERB, PARD3, FN1, PRKRIP1, LAMC2, FMNL2, ITGB1, MT2A, WASL, MDM2, MEF2A, KLHL24, EXT1,
LMO7, GLS2, EIF4G2, ZFAND3, NBAS, VMP1, SRP54, ANKRD36C, DNAJC1, TAX1BP1, ZNF292, AKAP9, SGMS2, SLC20A2, GSK3B, FBXO11, ADAM10, ZFAND6, HSPD1, TAOK3, APBB2, USP33, NAP1L1, KMT2C, GLG1,
STRN3, KDM7A, CALD1, RICTOR, IGF2, SCFD1, IGF2BP2, RBM39, QKI, DLG1, SENP5, SLC35A3, YME1L1, SPAG9, ARID4B, NEDD4L, OLA1, MAP4K5, KLF5, USP3, CDK13, CPEB3, MYO6, B4GALT5, CNOT2,
EGFR, GLCCI1, RAB1A, TANC2, RAB11FIP1, RBMS3, CDC73, PAPOLA, KIF13A, ZCCHC7, GOLPH3L, HNRNPU, ANKHD1, ZNF638, DCUN1D4, MYO9B, WDR26, BRWD1, RESF1, STX18, MINDY2, FNDC3B, LTN1, HOOK3, NCOA1
